Organism: Homo sapiens
Source: ChEA3 benchmark signatures
Content: genes that go down after a single transcription factor is knocked out, knocked down or overexpressed (GEO study)

Genes (256):
SH3BP4, ID4, COL9A3, HSPD1, SSRP1, METAP2, CLIC4, ABHD2, ARHGAP19, H2AZ1, FADS2, MARCKS, RBMX, SRSF3, SOX6, THRAP3, UBC, RPS3A, TEAD2, DDX5, HSBP1, TRIO, MCM7, SLC35F1, RPL4,
TUBA1A, NAP1L1, RPL22, HAS2, TOP2B, MYBL2, CDH2, PAPSS1, PTPN13, SERINC5, CAPRIN1, TRAM2, VIM, PLCG1, H3-3A, RPL5, TCP1, FANCI, EMP1, DLK1, PCNA, MCM6, MDM2, RPS11, DHX15,
TCF7L1, ROBO1, ARL4C, FUS, FGFBP3, COL4A1, PXDN, MCM3, PHLDA1, MACROH2A2, MAP4K4, MCAM, ACTR2, EPHA3, SRSF1, TPM1, ACTN4, EID1, EEF1A1, DPYSL3, HNRNPK, RPS24, SUMO2, TOP2A, SEMA6D,
TUBA1B, RPS7, YBX1, DDX3X, HNRNPA1, CNN2, FOS, GNAS, P2RX7, PAICS, EIF4A2, CSRP2, EFNB2, LMO4, EEF2, EFTUD2, SH3D19, TUBB2B, USP54, NID2, ANXA2, MYL12A, SEPTIN9, RPS27, PLPP6,
SCD5, RNASE12, DHX9, SALL1, TUBB2A, UBASH3B, COL20A1, TRIB2, EPHB3, ILF3, MAP4, TAF15, NTRK2, HMGCS1, CD24, TMSB10, PCDHGC3, TMSB15A, NOTCH2, HNRNPM, WDR6, SERPINE2, ALCAM, CPM, CCT5,
SMOC1, MAML2, CBX3, MKI67, MORF4L1, SCRG1, DEK, CTHRC1, RPS3, RPL7A, NUCLEOLIN, FREM2, TPM4, CD99, ANP32A, LDLRAD3, SOX9, NPM1, ADAM12, MATR3, RPL17, RAB11A, MYL12B, UGP2, XRCC5,
HSP90AA1, FBL, HNRNPH3, CD59, INSYN2A, PDIA6, RPS23, DNMT1, TMEM123, HNRNPA3, NASP, HNRNPDL, REV3L, SET, HNRNPH1, NID1, RTN4, HNRNPD, AGAP2, SRRM2, MMP16, PYGB, NCAM1, C1QL1, ITGAV,
PREX1, CCND1, CBX5, SF3B1, TRPM8, PNN, SHTN1, NUCKS1, HNRNPA2B1, LMNB1, HDAC2, IPO7, PCDH15, SFRP1, PTMA, CDK4, STMN1, LDHB, BAMBI, ITGB1, XRN2, RBBP4, FABP7, GPC4, ILDR2,
HNRNPC, HNRNPU, UHRF1, COL4A2, SOX4, PDGFRA, RPS15A, MFGE8, HNRNPUL1, BCAN, ZNF146, CTNNB1, PYGL, EHD4, TCF12, HNRNPR, SEMA5A, YWHAE, SEC14L1, CALD1, CSDE1, KPNA2, SEZ6L, RNF157, PTPRG,
GANAB, PRSS23, HNRNPA0, NME2, HNRNPF, RAN, NES, H3-3B, TMPO, RPS6, LHX2, PMP2, LIMA1, ANXA5, CFL1, TGIF1, PDPN, RCC2, SUPT16H, GRIK3, SFPQ, SMARCA4, JPT2, ETS1, CENPF,
TNC, GNG2, MYL6, PDLIM4, TMEM132B, ANP32B

Experiment: ASCL1 KO G523NS HUMAN GSE87615 RNASEQ DOWN
